Set: Regulation Of Intrinsic Membrane Properties And Excitability Of Cortical Pyramidal Neurons CHDI113
Species: Homo sapiens
Database: Enrichr library HDSigDB Human 2021
Set type: gene signatures collected for Huntington's disease research
Resource: https://www.hdinhd.org/

Genes (101):
- ADCY2 (adenylate cyclase 2)
- ADCY4 (adenylate cyclase 4)
- PPP3CB (protein phosphatase 3 catalytic subunit beta)
- KCNA2 (potassium voltage-gated channel subfamily A member 2)
- GNG12 (G protein subunit gamma 12)
- ITPR2 (inositol 1,4,5-trisphosphate receptor type 2)
- GNAI1 (G protein subunit alpha i1)
- GNG3 (G protein subunit gamma 3)
- HTR1A (5-hydroxytryptamine receptor 1A)
- PRKCE (protein kinase C epsilon)
- GNAZ (G protein subunit alpha z)
- PPP3CC (protein phosphatase 3 catalytic subunit gamma)
- NCALD (neurocalcin delta)
- GNB3 (G protein subunit beta 3)
- CACNA1B (calcium voltage-gated channel subunit alpha1 B)
- KCNQ3 (potassium voltage-gated channel subfamily Q member 3)
- KCNJ12 (potassium inwardly rectifying channel subfamily J member 12)
- PRKCI (protein kinase C iota)
- CHRM1 (cholinergic receptor muscarinic 1)
- ADCY7 (adenylate cyclase 7)
- GNGT2 (G protein subunit gamma transducin 2)
- CALM1 (calmodulin 1)
- PRKCA (protein kinase C alpha)
- GNA11 (G protein subunit alpha 11)
- GNG13 (G protein subunit gamma 13)
- GNG4 (G protein subunit gamma 4)
- TRPC5 (transient receptor potential cation channel subfamily C member 5)
- PRKCQ (protein kinase C theta)
- SCN8A (sodium voltage-gated channel alpha subunit 8)
- PRKAR2A (protein kinase cAMP-dependent type II regulatory subunit alpha)
- GNG2 (G protein subunit gamma 2)
- CACNA1C (calcium voltage-gated channel subunit alpha1 C)
- GNB2 (G protein subunit beta 2)
- KCNJ5 (potassium inwardly rectifying channel subfamily J member 5)
- HTR2C (5-hydroxytryptamine receptor 2C)
- ADCY5 (adenylate cyclase 5)
- PRKAR1B (protein kinase cAMP-dependent type I regulatory subunit beta)
- PRKCZ (protein kinase C zeta)
- GNG5 (G protein subunit gamma 5)
- ADRA2A (adrenoceptor alpha 2A)
- KCNJ6 (potassium inwardly rectifying channel subfamily J member 6)
- KCNJ18 (potassium inwardly rectifying channel subfamily J member 18)
- CHRM3 (cholinergic receptor muscarinic 3)
- KCNJ3 (potassium inwardly rectifying channel subfamily J member 3)
- GNB5 (G protein subunit beta 5)
- ADORA1 (adenosine A1 receptor)
- ADCY9 (adenylate cyclase 9)
- BDNF (brain derived neurotrophic factor)
- SCN2A (sodium voltage-gated channel alpha subunit 2)
- PRKAR2B (protein kinase cAMP-dependent type II regulatory subunit beta)
- KCNJ9 (potassium inwardly rectifying channel subfamily J member 9)
- GNB4 (G protein subunit beta 4)
- GRM1 (glutamate metabotropic receptor 1)
- GNAI2 (G protein subunit alpha i2)
- PRKACA (protein kinase cAMP-activated catalytic subunit alpha)
- KCNN1 (potassium calcium-activated channel subfamily N member 1)
- PRKCH (protein kinase C eta)
- GNG8 (G protein subunit gamma 8)
- ADCY8 (adenylate cyclase 8)
- PRKAR1A (protein kinase cAMP-dependent type I regulatory subunit alpha)
- HPCA (hippocalcin)
- ADCY3 (adenylate cyclase 3)
- ITPR1 (inositol 1,4,5-trisphosphate receptor type 1)
- GNAO1 (G protein subunit alpha o1)
- PRKACB (protein kinase cAMP-activated catalytic subunit beta)
- ITPR3 (inositol 1,4,5-trisphosphate receptor type 3)
- ADCY1 (adenylate cyclase 1)
- PLCB1 (phospholipase C beta 1)
- CACNA1D (calcium voltage-gated channel subunit alpha1 D)
- PRKCG (protein kinase C gamma)
- GNGT1 (G protein subunit gamma transducin 1)
- KCNQ2 (potassium voltage-gated channel subfamily Q member 2)
- ADCY6 (adenylate cyclase 6)
- GNAI3 (G protein subunit alpha i3)
- KCNN2 (potassium calcium-activated channel subfamily N member 2)
- NTRK2 (neurotrophic receptor tyrosine kinase 2)
- GNB1 (G protein subunit beta 1)
- PRKD3 (protein kinase D3)
- PPP3CA (protein phosphatase 3 catalytic subunit alpha)
- GNAS (GNAS complex locus)
- HTR2A (5-hydroxytryptamine receptor 2A)
- CALM3 (calmodulin 3)
- GNG10 (G protein subunit gamma 10)
- GNG7 (G protein subunit gamma 7)
- PLCG1 (phospholipase C gamma 1)
- HCN1 (hyperpolarization activated cyclic nucleotide gated potassium channel 1)
- DRD2 (dopamine receptor D2)
- PRKCB (protein kinase C beta)
- TRPC4 (transient receptor potential cation channel subfamily C member 4)
- SCN11A (sodium voltage-gated channel alpha subunit 11)
- GRM5 (glutamate metabotropic receptor 5)
- KCNMA1 (potassium calcium-activated channel subfamily M alpha 1)
- PRKD1 (protein kinase D1)
- GNG5B (G protein subunit gamma 5B)
- CALM2 (calmodulin 2)
- PRKCD (protein kinase C delta)
- DRD1 (dopamine receptor D1)
- GNG11 (G protein subunit gamma 11)
- PRKD2 (protein kinase D2)
- GNAQ (G protein subunit alpha q)
- SCN1A (sodium voltage-gated channel alpha subunit 1)
